Organism: Homo sapiens
Source: Enrichr library LINCS L1000 Chem Pert
Set type: genes differentially expressed after treatment with a drug or compound
Resource: https://clue.io/

Up-regulated or higher (119):
ABCD3, ADARB1, ADCYAP1, ADSL, AK2, AKAP6, AMDHD2, ANKRD10, APBA1, ARHGAP28, ARHGAP33, ARHGAP35, ARHGEF3, ARID1A, ATAD2, ATP2A3, ATP2C1, BBS4, BIRC2, BTBD2, BTF3P11, CACNA1D, CACNG4, CACNG5, CALD1,
CALY, CAPN10, CARMIL1, CAV2, CCHCR1, CCL25, CD22, CD44, CD6, CDK10, CEBPZ, CEP57, CEP76, CFH, CHD8, CHERP, COL1A1, COLGALT2, COPZ2, CPD, CSNK2A1, CYP2A7P1, CYP2E1, DDB1, DDX31,
DGCR11, DHPS, DPM2, DR1, ECEL1, EDA, EN1, ESR1, FBXL12, GCLC, GLP2R, GLUL, GPC1, GPR107, GPR22, GRIN1, GTF2H3, GULP1, H3C3, HACD3, HADH, HAUS5, HCFC2, HEATR1, HEMK1,
HIRA, HLF, HLTF, HNF4G, HOMER2, HSD17B11, IFNA14, IKBKE, IL13RA1, ITPR1, JPT2, JUN, KCNJ1, KCNK10, KDM3A, KLF3-AS1, KRT10, LAP3, MMP1, MPC2, NOP14-AS1, NOS3, NOTCH1, NPTN, NRF1,
PLCE1, PLGRKT, PROS1, PTK2B, REEP5, REG1CP, SLC5A6, SMYD3, TAF4, TBC1D1, TLCD3A, TNK2, TRIM13, TSPOAP1, UTP14A, VWA7, XK, ZNF148, ZNF16

Down-regulated or lower (59):
ADCY2, TMCO1, ELP5, NPBWR2, LPGAT1, ARID5B, CHD3, KRT84, ICAM3, FAM174B, DAP, APIP, STAT5B, IL15, CALM1, ETHE1, B3GALT1, HAND2, C2, PCM1, NR0B1, GGTLC2, ARID4A, WASHC3, IFT74,
EIF5A, MROH9, ARHGAP33, CLEC7A, XBP1, ZSCAN2, TSR3, CEP135, RASA1, HTR2C, BCAR3, PLEKHH3, RECK, HBB, CCN2, SINHCAF, NUS1P3, TMEM97, AURKA, PRODH, TLK1, AOAH, GZMB, MACF1, NR0B2,
RXYLT1, PIK3R4, DHRS2, CPNE6, PRY, NRIP3, GAS7, KAT7, TP53BP1

Gene set: CPC007 A549 6H-stock1s-53863-10.0
